BRD-K17953061_-666_MCF7_24.0_h_10.0_um
Homo sapiens, Harmonizome dataset LINCS L1000 CMAP Signatures of Differentially Expressed Genes for Small Molecules

Set type: small molecule perturbation
Association: gene-small molecule associations by differential expression of gene following small molecule perturbation
Measurement: gene expression by L1000 assay

Increased expression (125):
- CXADR (CXADR cell adhesion molecule)
- WLS (Wnt ligand secretion mediator)
- NELL2 (neural EGFL like 2)
- EDN1 (endothelin 1)
- TSPAN12 (tetraspanin 12)
- MXRA5 (matrix remodeling associated 5)
- GASK1B (golgi associated kinase 1B)
- SCARB2 (scavenger receptor class B member 2)
- ABHD17A (abhydrolase domain containing 17A, depalmitoylase)
- SPARCL1 (SPARC like 1)
- CSRP2 (cysteine and glycine rich protein 2)
- CYBRD1 (cytochrome b reductase 1)
- CPE (carboxypeptidase E)
- TIMP3 (TIMP metallopeptidase inhibitor 3)
- GREM1 (gremlin 1, DAN family BMP antagonist)
- ANXA1 (annexin A1)
- FGFR3 (fibroblast growth factor receptor 3)
- RFTN1 (raftlin, lipid raft linker 1)
- MSN (moesin)
- LOXL2 (lysyl oxidase like 2)
- ALB (albumin)
- SH3BGR (SH3 domain binding glutamate rich protein)
- FLT1 (fms related receptor tyrosine kinase 1)
- CAV2 (caveolin 2)
- TMEM158 (transmembrane protein 158)
- MEIS2 (Meis homeobox 2)
- A2M (alpha-2-macroglobulin)
- PCK1 (phosphoenolpyruvate carboxykinase 1)
- PRG2 (proteoglycan 2, pro eosinophil major basic protein)
- PCDH7 (protocadherin 7)
- FSTL1 (follistatin like 1)
- AP3S1 (adaptor related protein complex 3 subunit sigma 1)
- COL1A2 (collagen type I alpha 2 chain)
- ADM (adrenomedullin)
- XIST (X inactive specific transcript)
- FHL1 (four and a half LIM domains 1)
- ADD3 (adducin 3)
- CASP10 (caspase 10)
- HTRA1 (HtrA serine peptidase 1)
- EPB41L3 (erythrocyte membrane protein band 4.1 like 3)
- IGFBP5 (insulin like growth factor binding protein 5)
- ANGPTL2 (angiopoietin like 2)
- GLO1 (glyoxalase I)
- PDE4A (phosphodiesterase 4A)
- 1060P11.3
- STC1 (stanniocalcin 1)
- SULF1 (sulfatase 1)
- RGS5 (regulator of G protein signaling 5)
- CLEC2B (C-type lectin domain family 2 member B)
- COL6A1 (collagen type VI alpha 1 chain)
- ORM1 (orosomucoid 1)
- ETS2 (ETS proto-oncogene 2, transcription factor)
- IFITM1 (interferon induced transmembrane protein 1)
- LMO3 (LIM domain only 3)
- PTGS1 (prostaglandin-endoperoxide synthase 1)
- ATF3 (activating transcription factor 3)
- IFI16 (interferon gamma inducible protein 16)
- SEPTIN10 (septin 10)
- ABCA1 (ATP binding cassette subfamily A member 1)
- EMP1 (epithelial membrane protein 1)
- FABP4 (fatty acid binding protein 4)
- HOPX (HOP homeobox)
- IFITM3 (interferon induced transmembrane protein 3)
- SCG2 (secretogranin II)
- ECM1 (extracellular matrix protein 1)
- CCN2 (cellular communication network factor 2)
- PLS3 (plastin 3)
- SST (somatostatin)
- UGP2 (UDP-glucose pyrophosphorylase 2)
- CAV1 (caveolin 1)
- IGFBP7 (insulin like growth factor binding protein 7)
- RGS1 (regulator of G protein signaling 1)
- PDGFRA (platelet derived growth factor receptor alpha)
- BEX4 (brain expressed X-linked 4)
- CCN1 (cellular communication network factor 1)
- MT1M (metallothionein 1M)
- COLEC12 (collectin subfamily member 12)
- SPRY1 (sprouty RTK signaling antagonist 1)
- TMSB15A (thymosin beta 15A)
- COL3A1 (collagen type III alpha 1 chain)
- CKB (creatine kinase B)
- MT1F (metallothionein 1F)
- MEF2C (myocyte enhancer factor 2C)
- AIDA (axin interactor, dorsalization associated)
- GBP1 (guanylate binding protein 1)
- ARL4C (ARF like GTPase 4C)
- CALD1 (caldesmon 1)
- COL6A2 (collagen type VI alpha 2 chain)
- VEGFA (vascular endothelial growth factor A)
- IDO1 (indoleamine 2,3-dioxygenase 1)
- ADGRF5 (adhesion G protein-coupled receptor F5)
- DPYSL3 (dihydropyrimidinase like 3)
- ITGA4 (integrin subunit alpha 4)
- BTG3 (BTG anti-proliferation factor 3)
- CPA3 (carboxypeptidase A3)
- EPAS1 (endothelial PAS domain protein 1)
- LAMP3 (lysosome associated membrane protein 3)
- SPARC (secreted protein acidic and cysteine rich)
- ASPN (asporin)
- GPNMB (glycoprotein nmb)
- CLC (Charcot-Leyden crystal galectin)
- OLFM4 (olfactomedin 4)
- TCF4 (transcription factor 4)
- COL5A2 (collagen type V alpha 2 chain)
- THY1 (Thy-1 cell surface antigen)
- FST (follistatin)
- TFAP2A (transcription factor AP-2 alpha)
- PLVAP (plasmalemma vesicle associated protein)
- CADM1 (cell adhesion molecule 1)
- RCBTB2 (RCC1 and BTB domain containing protein 2)
- MN1 (MN1 proto-oncogene, transcriptional regulator)
- FN1 (fibronectin 1)
- MAOA (monoamine oxidase A)
- COL6A3 (collagen type VI alpha 3 chain)
- PAX6 (paired box 6)
- ID4 (inhibitor of DNA binding 4)
- DOK5 (docking protein 5)
- LRRC17 (leucine rich repeat containing 17)
- MXRA7 (matrix remodeling associated 7)
- CHI3L1 (chitinase 3 like 1)
- NIBAN1 (niban apoptosis regulator 1)
- DKK3 (dickkopf Wnt signaling pathway inhibitor 3)
- ADGRL4 (adhesion G protein-coupled receptor L4)
- KCNJ2 (potassium inwardly rectifying channel subfamily J member 2)
- SMYD3 (SET and MYND domain containing 3)

Decreased expression (183):
ABCF3, AKR1C3, AMD1, APPBP2, AREL1, ARF6, ARID4B, ARMCX6, ATMIN, ATP1B1, AURKA, B3GNT1, B4GALT1, BAG3, BAMBI, BASP1, BAZ1A, BTG1, CA12, CANT1, CCNA2, CDC25B, CDC42EP4, CDCA4, CDK1,
CDKN3, CEBPA, CENPA, CGRRF1, CHERP, CHMP7, CHPT1, CHSY1, CKS2, COIL, CSK, CST3, CSTF1, CXCL1, CYP1B1, DBF4, DCPH1, DDIT4, DKK1, DLGAP5, DNAAF2, DNAJB1, EEIG1, EHD1, EIF5,
ESR1, FA2H, FOXA1, FOXJ3, FOXO3, FXYD2, GABPB1, GATA3, GCH1, GEMIN4, GLS, GOSR1, GRB2, GRWD1, HEXIM1, HOXC6, HSPA14, HSPA1A, HSPA8, HSPH1, IDI1, IER3, IGF1R, IGFBP4, IMP3,
JADE2, JPT1, KAT7, KDM2A, KIF14, KRT7, KYNU, LXN, MAPK6, MARCKS, MCM10, MED1, MED6, MGAT2, MMP7, MRPS30, MYC, NET1, NFKBIA, NGDN, NMD3, NPY1R, NR2F2, NRIP1, NUP58,
NUP62, OPN3, PAK4, PARP2, PATZ1, PCGF2, PCNA, PDS5B, PFKP, PITRM1, PLAAT3, PLK1, POLG2, PPM1D, PPP2R2A, PRKCD, PRPF4, PSMA3, PSMC6, PSPC1, PTGES, PUF60, RAE1, RARRES1, RBM14,
RBM15, RFX5, RIOX1, RNMT, RPL36AL, RPP25, RPP38, RRP1B, SACS, SCAF8, SDHAF1, SFN, SFPQ, SIAH2, SLC16A3, SLC19A2, SLC22A5, SLC25A36, SLC27A2, SLC30A1, SLC6A14, SMG8, SNAPC1, SOX4, STIL,
TACSTD2, TBL1X, TBP, TCN1, TDG, TFAM, TFF1, THUMPD1, TIMM9, TM2D3, TNFRSF10B, TNPO1, TOB1, TRAF4, TRAPPC3, TSKU, TSPYL1, TSPYL5, TUBD1, TXLNA, UBE2C, UBE2S, UCP2, UGCG, USP22,
USP3, UTP3, VCPKMT, VGLL4, XBP1, YTHDF2, ZBTB11, ZMYM2
